Organism: Homo sapiens
Source: Enrichr library LINCS L1000 Chem Pert Consensus Sigs
Set type: genes differentially expressed after treatment with a drug or compound
Resource: https://maayanlab.cloud/sigcom-lincs/#/Download

Up-regulated or higher (247):
AUTS2, DAPK1, NPAS2, PTGDS, NGRN, SNX11, PHLDA1, PSMD2, CASP7, ARFGEF1, RTN3, ANXA1, SMS, ALDH1A1, PSMD5, CCDC86, NAV3, TPD52L1, PRR4, NCKAP1, MOXD1, PTPN13, SNRPA1, THBS4, STEAP1,
TPM4, HGF, UPK1B, FOXC1, RBM3, SLC9A1, PLLP, CTSC, ECPAS, SAMSN1, FOCAD, HOXB2, ARHGEF3, CACYBP, MYLK, LPAR1, COG5, PPP3CA, NUP214, CD8A, NDUFAF4, CLU, TARP, UBE2E3, HSPA4L,
PIR, BAG2, KDM3B, PBX3, STEAP3, PRKCQ, AKR1C2, APOBEC3G, RGS1, SMARCA2, ABI1, FBLN5, BIRC3, CYP3A5, FBXL5, KLK7, SPAG1, RARRES1, NCALD, RRAGD, LRRN3, AQP3, ARPP19, PI3, ITM2C,
EIF1AY, ITGB4, SOSTDC1, LMO4, CLC, CD2, VCP, MAP3K5, CFH, PSIP1, BHLHE41, TRIM14, RACGAP1, ANGPT1, SP3, S100A7, BICC1, PRF1, PLAAT4, LTBP1, HMGN3, SDHAF3, RABGAP1L, EPHA3, PROM1,
KLK11, NAMPT, WASHC4, KRT14, NFE2L2, SRPX, CYP1B1, VTCN1, NRIP3, ABCC4, CALB1, CYP26B1, SPRED2, EIF5, TSPYL5, HERC5, SERPINB3, NSMAF, TMEM47, NMRK1, HMGN4, TP63, SCD5, STATH, RNF144A,
PRPF4, ITGB1BP1, PSPH, CSTA, KLHL21, ANK2, NCF4, UBAP2, KDELR3, GALNT11, PRKAR2B, PTBP3, NUTF2, SPRR2B, CYTIP, PRPH, COL14A1, HEBP2, BTG3, TMEM131, MATN2, ABITRAM, PCSK1N, LCN2, FOXD1,
MAPKAP1, LYPLA1, ETV5, ASRGL1, FXR1, FAR2, CHL1, SLC27A2, UCHL1, TRIM29, KLK10, GOLT1B, ITM2A, ATP8B4, AKAP12, HDDC2, TSPAN12, ELK3, CCNA1, CCT6A, SNAP25, GNG11, WWOX, PDCD10, CEP57,
OGA, CCL5, SKAP1, ME2, CRYM, IL2RB, LAPTM4B, KLK6, GLDC, DES, ITGA4, CAV2, S100P, F2RL1, SDCBP, JAG1, CRYAB, CYBA, FNBP1, PERP, ALDH3A1, SLIT2, IFIT1, DEFB1, PDE4B,
ACSL1, TNFAIP8, SCARA3, MEIS2, PSMB7, CYB5B, RBM34, KRT13, CLDN10, WWP2, DYNLT1, CXCL8, PAK1IP1, SPA17, CFD, VPS28, EAPP, DRC9, AKR1B10, CHRDL1, MGLL, TMOD1, RHCG, TXN, PDCD4,
PSRC1, CYCS, ERMP1, MAP7, CA12, FAM171A1, CENPN, NMI, BCAS1, SPRR1A, TFPI2, RPS6KA5, TBC1D8, GBA3, TGFBR3, NFATC3, MX1, HSPB8, CASP2, COQ8A, WDTC1, UAP1

Down-regulated or lower (244):
ABAT, ABCA12, ABCA6, ABCA8, ABHD17A, ABLIM1, ACADVL, ACKR3, ACP5, ACP6, ADORA2B, AHCYL1, ALOX15B, AP1S2, ARHGAP44, ARID4B, ARMCX1, ARPC4, ARSA, ASS1, ATP6V0E2, BAMBI, BAZ1A, BCKDK, BCL6,
BEX1, BST2, BTBD3, BZW2, C1QA, C3, C4BPA, CA2, CAPN3, CBS, CBX4, CCL18, CCNL1, CCNL2, CD1E, CD200, CD40, CD55, CD79B, CDC37, CDH13, CEBPB, CEMIP, CGA, CHI3L1,
CHST15, CLDN7, CNPY2, COL10A1, COL11A1, COL5A2, COL7A1, CPE, CPS1, CRK, CSRP1, CST6, CTSH, CTSK, CXCL9, CXCR5, CYP27A1, DACT1, DDAH1, DDX17, DHRS2, DNAJA3, DNAJB2, DNTT, E2F2,
ECM1, EDEM1, EDN1, EDN3, EGR2, EGR3, EMP2, ENAH, EPS8, ESF1, ESR1, FBP1, FGG, FGL2, FGR, FILIP1L, FLT1, FN1, FOS, FOSB, FOXO1, FZD5, G6PD, GADD45B, GANAB,
GATM, GJA1, GLA, GM2A, GNAS, GPRC5A, GSN, HCFC1R1, HCK, HEXB, HK2, HMG20B, HNMT, HSD11B1, HYI, ID3, IFITM3, IFNGR2, IFRD2, INHBA, INSIG2, IRS2, KCNN4, KCTD12, KDR,
KLF4, KRT17, KRT18, KRT7, KRT8, L3MBTL1, LEF1, LGR5, LIMCH1, LIPG, LOXL2, LRIF1, LRIG1, LSM5, MAFB, MAN2A1, MBOAT2, MCL1, METRN, MEX3D, MFSD12, MKNK2, MMP11, MPDU1, MPG,
MPI, MRPS16, MTMR11, MTUS1, MYH10, NAGPA, NCF2, NCOR2, NDNF, NDUFS7, NKX2-1, NMU, NUAK1, OBSL1, OLFML2A, OPN3, PAN2, PCSK6, PFKP, PLAT, PLD3, PLEKHM1, PLSCR3, PMEPA1, PNPLA3,
PPP1R15A, PRDX2, PSTPIP2, PTPRE, PVALB, PXDN, REG3A, RGS13, RGS16, RMND5A, RNASE1, RNF167, ROGDI, RPS27L, RRP7A, RUBCNL, S100A10, S100A8, SAMD4A, SCAND1, SCG5, SCGB2A2, SCML1, SERHL2, SERPINA1,
SERPIND1, SFTPA2, SFTPB, SFTPC, SFTPD, SGK1, SLC16A1, SLC30A1, SLC38A1, SLC6A14, SLC6A8, SLCO4A1, SMAD7, SOX11, SPAG16, SPON2, SS18L1, SSR4, STC2, STX16, SULT1A1, TACSTD2, TGFB1I1, TGFBI, THBS2,
TIMP3, TMED5, TMEM176B, TMEM259, TMSB15A, TNFRSF10B, TNS3, TOP1, TPP1, TRIM36, TRIO, TSPAN7, UGDH, UGT2B17, USP7, ZGPAT, ZNF589, ZNF692, ZNF91

Gene list: Iso-Olomoucine
